Organism: Homo sapiens
Source: Harmonizome dataset LINCS L1000 CMAP Chemical Perturbation Consensus Signatures
Set type: small molecule perturbation
Association: gene-small molecule associations by differential expression of gene following small molecule perturbation
Measurement: gene expression by L1000 assay

Increased expression (315):
HSD17B1 MEPE RAD51C PMS2P4 NDST4 PPP1R2C GIPR HOXD10 SNAPC2 GRK1 VAX2 MED20 IBSP DOK3 SMC4 KCNJ4 ZNF391 FRS3 TP73 LRRC3 SRY RFX1 IDUA OXCT2 WDR62
VENTX MLNR NXPH3 S100A4 BAK1 H1-2 MRPS10 PITX3 RS1 FGF18 DMP1 B3GALT1 GSC2 NCAPH2 CLSPN PCDHA6 IFNW1 PLPPR2 DPF1 KCNF1 CCAR2 ATP8B3 PRKCG NKX2-5 PRSS50
CCNE1 AURKB GRP HROB KRI1 MAPK11 E2F1 BARX1 NCR1 LSM2 TACR3 VPREB3 RXRA GPR132 GLO1 TCEAL2 CDC6 POU6F2 TMSB10 POLM MC3R ALG12 TRIM17 MNS1 SRF
WDR76 SKA1 HOXD11 CACNA1C H2AC6 CTAGE11P OPRD1 MMP17 H1-3 CCDC134 ESD S100G GALR2 EXO1 GJA3 PPIL6 IL4 ATXN10 ATOSB PDGFB CELA2A H2BC12 VAPB ZNF613 TWF2
ETFA PSD FCMR TONSL NPPA SLC49A3 P2RX6 HTR3B GGTLC2 SLC26A1 ANGPT4 SAA3P TLX3 RCC1 EMX1 SOX15 RECQL4 IL9 BAHD1 SERF2 COMP TRIM46 FUT1 OR10H2 RBM38
FAM111A MMADHC DOT1L NEK3 CBARP TNNI3 ATRNL1 ATP4B PLXNB3 ZBTB7B KLHL11 BMP10 PNOC TDP2 HTR4 GRHL2 TRNAU1AP HMX1 BZW2 GCDH DYRK1B ABCD1 DCAF15 GP9 BMP8B
ACTR2 PRRG3 DNTT H2BC21 RGS14 NTSR1 CBX2 CHMP4A TSPAN2 GALNT3 SLC25A3 PCDHA10 PPP1R17 TTC4 ARL4A ZBTB14 PAX9 LFNG ADGB CRYBA2 GID8 RPS9 EPN1 GIT1 LIM2
ADAM29 MUC6 COL8A1 NDUFB4 CYP46A1 FEZ1 SSTR4 ZFYVE9 SLITRK2 SLC13A4 CLDN9 GBX2 PTCRA PRRX2 CDH9 EMILIN1 FGFR3 OR2F2 LIN7B SOX14 POLR2F KIFC1 PAGE4 ALKBH4 GPC1
KCNQ4 CORT CAMK1G ASF1B RPUSD2 GJA8 ZNF35 DUSP9 SOX1 MBD3 LOXL3 OPLAH CCDC40 GNMT CPNE7 DLX5 BAIAP2 PRDM8 ATP5F1E PRDX6 NOTCH2 MATN3 SLC1A5 ADPGK CD1E
MTSS2 RBM4 ZNF215 BOK ULBP2 DUSP21 WDHD1 NCK2 PNMA3 PIP5K1A CDC25A ASH2L TACO1 SLC9A3 GAD2 EIF2S2 LILRA3 LSM14B PCDH9 SOX3 FBXO9 CDH7 USP5 PRKACA TAF1A
TMEM134 NAA50 FAM153A WNT4 OBSCN P2RX2 CASS4 DNAH17 KRT83 SLC25A22 MVD SLC7A4 CELA3B CELA2B GRIK4 PLEKHA2 RAC2 ZC3H3 BRD1 FGR TCOF1 NKX3-2 MAP3K10 TTLL12 TLR8
GCNT4 KIR2DS4 RASAL1 PPY2P DAP3 INTS8 CBLIF PTK7 CRYBB2P1 OSGIN1 N4BP2L2 ACTN3 ZNF266 MIIP DRG1 GRIK3 MICA RAG1 GJB5 CCR3 EHMT1 RMND5A ADI1 PNPLA2 PPP2R3B
DKK3 CHRNE PPP6R2 MNMIP1 DCTD COASY LSP1 UBE2E3 CRYBB2 TCL1A WNT7A FFAR3 LSR EFNA2 ZNF814

Decreased expression (216):
RBPMS, LYRM1, TRAF1, NRIP1, SEC24C, SMC3, PTEN, NFKB1, TBC1D8B, MTUS1, SLC39A8, RET, TNFAIP3, TNIP2, CXCL2, PSG7, SEC31B, KHDRBS3, TLE1, MMP7, ANKRD49, DUSP5, PGRMC1, PCF11, PLCB4,
ICAM3, EPB41L3, AHR, PLAT, RFTN1, NAV2, MED17, IKBKE, ZBTB38, SAMSN1, TP53BP2, PPFIBP2, TCIM, STAT5A, BHLHE40, SMURF1, PLA2G4C, SQSTM1, ICAM1, RIN2, THBD, FAM174B, KRT38, SPRY1, PIP4K2A,
HHEX, DNAJC12, ABHD2, PSD3, TBX3, C3, BIRC3, CXCL14, FZD4, PPP2R5E, PLPP3, ENDOD1, CLIP1, TPCN1, NRIP3, CFB, MBNL2, CD3D, XYLT1, TRAF6, DUSP10, ZBTB43, HPSE2, CD63, P2RY6,
SOCS1, PLIN2, LRCH1, C1S, CD53, RNMT, NAA15, TMEM260, RUFY3, MAN1C1, PTER, PIP, SERPINB1, AMPD3, SACS, WDFY3, FAIM, TAF1D, FYN, PDK3, CXCL8, NISCH, LEPROTL1, UCP2, CD69,
A2M, NTRK2, KLF9, PPME1, WDR59, ZNF292, GOLIM4, TIPARP, DDR2, RNASE6, HLA-DQB2, PECR, DYNC1LI2, ERC1, RHOBTB3, ITGA2, AHCYL2, PROS1, KIF16B, TRPM3, SLCO2B1, JRKL, MOSPD2, BCKDHA, TRAF3,
MAB21L1, CPEB1, LRCH3, PCDH17, TRADD, AREL1, FAM13A, GALNT7, ACOX2, NFAT5, BDH2, CTSC, ADAMTS1, SPRING1, OR10H3, ABLIM1, JADE1, SAMD4A, RGS16, BBX, ARMCX3, GARRE1, LHPP, CP, GSTCD,
INTS9, TBC1D12, NFIL3, SPRY2, NFASC, DENND2B, SEMA5A, SMUG1, GUCY1A2, G3BP2, PDE1A, SERPINB4, STS, CYLD, RNGTT, CGA, SLC4A7, RNF4, QPRT, RNF19B, BCL2, ALG13, TENM4, ALOX5AP, DRAM1,
COX15, SLC27A6, MRE11, TOX, RAB38, PKIG, TMEM131L, ZNF195, ANKRD28, KLHL3, VLDLR, NPY6RP, EFNB2, ATP7A, TXNRD1, USP12P1, ADCY9, CPED1, CCL2, PPP3CC, RRAD, PAMR1, BEX4, TNFSF10, TSEN2,
CCL19, KAT7, TNIK, HOXB5, ASB13, DYNLL1, AVIL, GNL3L, ACVR2B-AS1, STXBP2, RHOH, RGL1, NR4A2, KXD1, LOC730101, NNMT

Set: BRD-K83466873
